Gene set: SCX
Species: Homo sapiens
Database: Harmonizome dataset CM4AI KOLF21J CRISPRi Gene Perturbation Atlas
Set type: gene perturbation
Association: gene-gene perturbation associations by differential expression of gene A following perturbation of gene B
Measurement: gene expression by RNA-seq

Increased expression (224):
GNG8, CD22, NPIPB8, TG, DLL4, GREM1, SLC28A2, MOGAT3, TDRD6, CXCL2, MUC6, SRL, INHBB, NDP, CHRDL2, VN1R1, NWD2, SLC10A6, ACP7, CALHM5, WNT4, ORM2, MGAM, ARHGAP36, APOA2,
TBR1, STEAP1B, PAX9, MUC5B, OSR2, PDZD9, OR10A3, OR10A6, MYBPC3, TM4SF20, CD163, GPR26, TRIM74, S100A1, AVP, FNDC3A, PAX6, NUDT18, OTOR, UBE2NL, LGI1, DLX4, PSMF1, UBA7, LRRC10B,
MS4A18, TNFRSF9, MYL4, TCAF2, KRT78, LOC124903372, WNT9B, GDF7, TAS1R1, C7, CCR4, PRRT4, MIA, PDE1B, WDR93, LTB, SYT15, CBY2, STYXL2, ERVW-1, LINGO3, OR2T8, TRIM31, TREX2, CSAG2,
MYH13, TLR6, IL5, CFHR3, GJA3, HLF, SLC6A18, LY86, SOX1, HTR6, CHRNG, FER1L6, MEP1A, SYCP2, CACNA1S, CXCL16, MEOX1, SNX20, MAGEB1, PCDHB13, PCDHA7, OR2A25, TEX13A, BOLA2, CSF3R,
ALDH3B1, MAB21L3, RSPH10B, TTC9B, DRD2, CRHR1, IFITM5, COX7B2, SLC6A12, TDRD10, SLC6A14, TRIM29, CALML6, CEACAM18, SMYD1, VAX2, TMEM132E, ERICH4, KLHL41, MS4A7, IL1B, SEC14L3, NOBOX, LAMB4, GBX1,
LMX1A, PLA2G5, C22orf31, VMO1, GOLGA8K, IBSP, VAV1, SIGLEC16, PPP1R14D, THBD, RAB40AL, CATIP, EPGN, ARL13A, QRFP, RBM24, ZNF366, FUT5, TEX35, TMPRSS13, PRSS21, CTAG2, ZC3H11B, OR14A16, GPBAR1,
ZNF534, TRPM5, GRAP2, ANGPTL3, GRAPL, ACKR1, SLC7A4, FGF10, PIK3C2G, RNASE6, GPR176, SAXO4, NIPA1, TMED7, IST1, CIROZ, KLHL25, ORC4, ZNF239, DNAJB1, PFDN4, BCL7A, DHX38, STK33, TBC1D22B,
ERO1B, NPR2, CNOT1, SNAPC1, INTS11, ARK2C, SMPDL3B, GPM6A, STRN, VAMP5, AFF4, TP53BP1, LPCAT2, HCFC2, EIF2B5, PRIMPOL, BCAM, SPSB2, DACH2, SMC2, ENDOD1, PPP6C, KCNN2, ARRDC3, NUDT1,
CKAP4, ASMTL, BCS1L, SNAPIN, TMEM67, RAI2, KMT2A, TMIGD3, COL9A2, GDPD3, FAM193A, MRPS34, FAM161A, ARL4A, NUP153, CGN, PLAGL2, CCDC171, RUMY4, HNRNPLL, LGALSL, ROBO2, SDC1, RCN3

Decreased expression (118):
ALDH1A1, BNC1, TIE1, RUNDC3A, UBE2QL1, TNFAIP3, C9orf43, IGFBP7, LETM2, FIMP1, LCMT1, SLC35D3, CCR10, TMEM102, TTBK1, LRRC73, PCDHB12, DEFB134, AWAT1, SLC11A1, ETV7, SMPD1, HORMAD2, CABCOCO1, EFCAB12,
PRODH, USP50, RASL10A, PDE6A, DAPL1, DRD4, TP53TG5, ADAM21, ZNF436, FCRLB, CAPS, YWHAQ, NRN1L, IQCN, GPX3, DPYSL5, H2BC17, FBXO6, MLH1, TCP11L2, ZNF585B, PCNA, SLC4A1AP, CTU1, ECSIT,
ATP5IF1, CETN2, NR3C2, CALR, PM20D1, TBCK, PCDH12, ERO1A, UBE2E1, PEX11G, MRPS12, PNPT1, SYPL2, IKZF3, PSCA, PCDHA6, PTPMT1, PLIN4, LOXHD1, OTOA, AMACR, RPUSD2, PSMA2, RAB11FIP3, SF3B1,
IGSF9B, FCGBP, SPATA2, FBXO48, SPIN1, MAP2K5-DT, CD24, ERI3, SDF2, CABIN1, ACTN3, BCAT1, RERG, ZNF280C, SERPINE3, SWT1, LMNB2, NAF1, EGFL7, RAB39B, DBP, ENOX2, CRIPTO3, DHX58, SH3RF3,
RGL1, DSCAM, ANKRD16, MYO1C, RASGEF1A, AMMECR1L, PRORP, BRCA1, GLDN, CCDC88A, NMI, WDR54, TARS3, UAP1, URM1, KLF16, LTV1, YBX1
